Gene list: dl-alpha tocopherol-6616
Species: Homo sapiens
Database: Harmonizome dataset CMAP Signatures of Differentially Expressed Genes for Small Molecules
Set type: small molecule perturbation
Association: gene-small molecule associations by differential expression of gene following small molecule perturbation
Measurement: gene expression by microarray

Increased expression (98):
DNAAF1 AKAP5 XDH CALHM2 BCL11B TFF3 VHL DNAJB12 SVIL NUDC LAMP1 IDS SLC68A1 BTG2 DLX2 ZNF3 SEMA7A FGF1 ING4 TJP3 MTMR3 RUSF1 INPP4A LILRB3 KRT7
ADAP1 EDDM3A ALDH1A2 HCFC1 DHX34 PIK3R1 TLK1 APOH PPP1R2C CD22 LOX PRUNE2 HHAT FILIP1L LY6D PLA2G6 GTPBP1 KLF13 SOSTDC1 SPRR2B CEL ANGPTL2 MAPRE2 DPF3 VPS16
RBM48 CEACAM4 EMX1 PLEKHF1 ATP6V0A1 LIME1 IGLV3-19 CDKN1C UTP14A STRA6 SMO GAD2 NDUFB7 CORO1A TINAGL1 CXCL13 TEX15 TNPO2 BAAT FXYD2 PAQR5 TLR5 GSTT4 MNMIP1 GIMAP5
ALK ANP32A-IT1 H2AC4 CLEC11A CDC25C NPY2R RUNX1 COL5A1 PRPH PDE11A RGS5 SYNJ1 ZKSCAN8 EYA2 PNPLA2 EPM2A KDM8 SOS2 DVL2 SKIL VAPB PAX2 CDC42

Decreased expression (96):
- TOP6BL (TOP6B like initiator of meiotic double strand breaks)
- RPL23AP32 (ribosomal protein L23a pseudogene 32)
- BFSP1 (beaded filament structural protein 1)
- CNGB3 (cyclic nucleotide gated channel subunit beta 3)
- FBXO2 (F-box protein 2)
- ITPKC (inositol-trisphosphate 3-kinase C)
- HDAC11 (histone deacetylase 11)
- XRCC3 (X-ray repair cross complementing 3)
- NFKBIE (NFKB inhibitor epsilon)
- SND1-IT1 (SND1 intronic transcript 1)
- SREK1IP1 (SREK1 interacting protein 1)
- MRNIP (MRN complex interacting protein)
- PSMB9 (proteasome 20S subunit beta 9)
- LIPG (lipase G, endothelial type)
- RTL10 (retrotransposon Gag like 10)
- HYAL3 (hyaluronidase 3)
- NT5DC3 (5'-nucleotidase domain containing 3)
- TRPC5 (transient receptor potential cation channel subfamily C member 5)
- TSKU (tsukushi, small leucine rich proteoglycan)
- H2AC15 (H2A clustered histone 15)
- KDM7A (lysine demethylase 7A)
- IGFLR1 (IGF like family receptor 1)
- USB1 (U6 snRNA biogenesis phosphodiesterase 1)
- DDX31 (DEAD-box helicase 31)
- SLC9A1 (solute carrier family 9 member A1)
- CCZ1B (CCZ1B vacuolar protein trafficking and biogenesis associated)
- AOC2 (amine oxidase copper containing 2)
- SPRYD7 (SPRY domain containing 7)
- ZNF324 (zinc finger protein 324)
- SCD5 (stearoyl-CoA desaturase 5)
- LRRK1 (leucine rich repeat kinase 1)
- CAPN15 (calpain 15)
- FBXL7 (F-box and leucine rich repeat protein 7)
- CEP131 (centrosomal protein 131)
- RNPEPL1 (arginyl aminopeptidase like 1)
- KLF2 (KLF transcription factor 2)
- ZNF273 (zinc finger protein 273)
- DBF4B (DBF4B-CDC7 kinase regulatory subunit)
- PLAC8 (placenta associated 8)
- CCNO (cyclin O)
- ANXA2P3 (annexin A2 pseudogene 3)
- FOXC1 (forkhead box C1)
- DIP2A (DIP2 acetate--CoA ligase A)
- ERMAP (erythroblast membrane associated protein (Scianna blood group))
- ZNF549 (zinc finger protein 549)
- FLT4 (fms related receptor tyrosine kinase 4)
- GLS2 (glutaminase 2)
- H2AC17 (H2A clustered histone 17)
- ABCA3 (ATP binding cassette subfamily A member 3)
- ZNF358 (zinc finger protein 358)
- ETNK2 (ethanolamine kinase 2)
- ZNF442 (zinc finger protein 442)
- ATF7IP2 (activating transcription factor 7 interacting protein 2)
- DENND2B (DENN domain containing 2B)
- RAB3B (RAB3B, member RAS oncogene family)
- ZFHX3 (zinc finger homeobox 3)
- WDR18 (WD repeat domain 18)
- FANCC (FA complementation group C)
- GABRR2 (gamma-aminobutyric acid type A receptor subunit rho2)
- TMEM120B (transmembrane protein 120B)
- CLDN15 (claudin 15)
- KLHL26 (kelch like family member 26)
- SCAMP5 (secretory carrier membrane protein 5)
- BTBD8 (BTB domain containing 8)
- PRF1 (perforin 1)
- LOC100127972
- SKA1 (spindle and kinetochore associated complex subunit 1)
- CA11 (carbonic anhydrase 11 (inactive))
- SUPT5H (SPT5 homolog, DSIF elongation factor subunit)
- ELP6 (elongator acetyltransferase complex subunit 6)
- VPS35L (VPS35 endosomal protein sorting factor like)
- USP5 (ubiquitin specific peptidase 5)
- IQSEC2 (IQ motif and Sec7 domain ArfGEF 2)
- NABP1 (nucleic acid binding protein 1)
- GUSBP3 (GUSB pseudogene 3)
- PDE8B (phosphodiesterase 8B)
- ZNF862 (zinc finger protein 862)
- CIDEB (cell death inducing DFFA like effector b)
- PDE6B (phosphodiesterase 6B)
- TNFSF9 (TNF superfamily member 9)
- PLD3 (phospholipase D family member 3)
- CDT1 (chromatin licensing and DNA replication factor 1)
- LYPD3 (LY6/PLAUR domain containing 3)
- FAAP100 (FA core complex associated protein 100)
- DLK2 (delta like non-canonical Notch ligand 2)
- ITFG2 (integrin alpha FG-GAP repeat containing 2)
- PARP3 (poly(ADP-ribose) polymerase family member 3)
- CORT (cortistatin)
- TUBA4B (tubulin alpha 4b)
- DDN (dendrin)
- FA2H (fatty acid 2-hydroxylase)
- SLC5A2 (solute carrier family 5 member 2)
- TRIM25 (tripartite motif containing 25)
- H2BC11 (H2B clustered histone 11)
- SUZ12P1 (SUZ12 pseudogene 1)
- GEMIN8 (gem nuclear organelle associated protein 8)
